14d DSF
Rattus norvegicus, Enrichr library TG GATES 2020

Set type: genes differentially expressed in rat or human cells and tissues after a compound
Resource: https://toxico.nibiohn.go.jp/english/

Genes (371):
Eeig2, Anapc2, Col1a2, Akr7a3, LOC100912143, AKR7A5, Tiparp, Clec2d2l2, Ca3, RT1-Da, Zscan5b, Cyp1a2, Rbp1, Tcea3, Ildr2, Slc25a10, Lyst, Slc1a2, Cyp4a1, Gstp3, Sqor, Rabl2, Cyfip2, Mtmr7, Cyp3a23-3a1,
Nr1i3, Crot, Fstl1, LOC100912167, Il13ra2, Gss, Mrto4, Insig1, Gsr, Lect2, Gclm, Spc24, Dynlt3, Vegfa, Txnrd1, Epha2, Sox4, Sgk1, Sparc, Akr1b15, Per1, Dipk2a, Edem1, ALDR5, Cyp17a1,
Rnf144b, Perp, Acsf2, Acp5, Sh3bp5, DSG1A, Tspyl4, Mfsd2a, Lgals1, Pla2g2d, Abcc3, Nrep, Tsc22d1, Oaf, Spag9, Adh4, Filip1l, Pdlim1, Pcdh20, Plin2, Ephx1, Cryl1, Fkbp11, Btg2, Tent5c,
Ikbip, Col6a2, Pdp2, Slc13a3, Marcks, Dyrk2, Mt2, Zfp354a, Trim37, Sertad3, Anxa7, Slc39a10, Dguok, RT1-Db1, Ugt2b1, Casp12, Cd74, Srsf4, Sema3c, Cdpf1, Polg2, Lpin1, Srek1ip1, Ugp2, Sulf2,
Ppp1r10, Ier5, Zfp68, Pdgfrb, Ifnar2, Col5a2, Prkcd, R3hdm2, Neu2, Lss, Zfyve1, Hacl1, Pla2g12a, Rad51b, Sesn1, Adarb1, Fam13a, Ca2, Kiaa0232, LOC102546784, Cyp1a1, Agxt, Nqo1, Zdhhc23, Il1rn,
Slc34a2, LOC102554630, Fkbp5, Zbtb7a, Ephb6, Mapt, Cmtm6, Helz2, N4bp2l1, Epm2aip1, Slc13a4, Slc22a7, Cdkn1a, Nedd9, Zftraf1, C5l1, Fasn, Csrp1, Akirin1, Gpatch4, Dap, Cdv3, Hsd17b6, Cxcl12, Slc66a2,
Cdc42ep4, Ccdc80, Gnb5, Stn1, Adra2b, Icam1, Cdh11, Dhdds, Foxa3, Zfp189, Ap3m2, Htatip2, Inhbe, Pcdh18, Cklf, Igfbp3, Rangrf, Irx3, Map7d1, Tspan33, Spice1, Slc22a1, Acmsd, Gstp1, Apol9a,
Cmss1, Psmb9, Zdhhc2, Thop1, Kat2b, Pdzph1, Tnfrsf1b, Epb41l1, Slc17a1, Skil, Igfals, Rgl1, Slc16a10, Epha3, Rnd3, Wasl, Crem, Clec9a, E2f2, Gsta3, Sh3gl3, Frat2, Abcg8, Lpar6, Nr0b2,
LOC100911506, Corin, Rexo4, Cmya5, Kiaa1671, Gskip, Tsc22d3, Hoga1, Sult1c3, Abhd1, C1qbp, Acaca, Abcg2, Proser2, LOC100909491, Aldh1a1, Apex1, Wsb1, Gclc, Fbn1, Zfp593, Pex11a, Nr3c1, Loxl2, Srsf6,
Usp38, Pyroxd2, Id3, Notch1, Ltc4s, Cyp2j3, Sorl1, G0s2, Cxcl13, Ppara, Coq10a, Igtp, Anxa1, Slc45a3, Inhba, Stt3a, Tle1, Dot1l, Slco1a4, Rtp3, Bcl2l11, Nfe2l2, Osgin1, Smpd3, Gria3,
Gatm, Emg1, Kng2, Lrat, Metap1d, Mpzl2, Cyp4a8, Tapbp, Mmd2, Lyz2, Slc6a6, Klf3, Fggy, Fbxo33, Tmem50b, Ccn2, Igll2, Otub2, Styxl1, Pklr, Pik3c2a, Abcg5, Adamts1, Hmgn3, Tsku,
Plcxd2, Per2, Srd5a1, Hexim1, Mgp, Gse1, Dab1, Aspg, Psma7, Ugt2b34l1, Zbtb34, H19, Lamb1, Tstd3, Gucd1, Ctf1, Por, Ets2, Slpi, Cttnbp2nl, Tbc1d9, Kxd1, Spring1, Slc17a3, Cdkn3,
Il6r, Ppp2r2a, Herpud1, Apol7a, Ugdh, Ripk4, Il1b, Mgst2, Homer1, Parp9, Cav2, Arl4a, LOC501038, Enc1, Extl1, Slc39a4, Rcor3, H6pd, Zfp266, Cd276, Zscan26, Retreg1, Cldn3, Cdca7, Il1a,
Zfp518b, Sox7, Cdk14, Glyatl2, Slc6a9, Col3a1, Plekhb1, Gls2, Slc25a32, Rxrg, Zfp267, Bzw2, Ip6k2, Irf1, Lox, Rasgef1b, Rb1, Hnf4a, Igfbp2, Apoa4, Slc25a25, Nrp2, Klf13, Akap8l, Hyls1,
Col14a1, Ero1a, Id2, Pelo, Coro1a, Lrp3, Mturn, Nid2, Dusp5, Ssx2ip, Tppp, Stac3, LOC102557498, Metrnl, Ttpal, H1f0, Olfml3, Trim36, Ube2e1, Prkab1, Slc43a1
